Organism: Homo sapiens
Source: Harmonizome dataset Carcinogenome Chemical Perturbation Carcinogenicity Signatures
Set type: small molecule perturbation
Association: gene-small molecule perturbation associations by differential expression of gene following small molecule perturbation
Measurement: gene expression by L1000 assay

Increased expression (80):
SNAP25 CASP2 AGL HDGFL3 CNRIP1 STMN2 SV2B RBBP5 TIPARP MTA2 MDM4 SYT1 SNAP91 ATP1A3 ABHD6 SYN1 SSR3 EIF2S3 RPH3A CEPT1 NR1H2 SQOR COMP HNRNPL GABRA1
GNG3 LGI1 EIF5AL1 NSG2 GPER1 NUTF2 CARTPT TAGLN3 VSNL1 SLC12A5 GSTK1 SULT4A1 SCG2 TAC1 PPP1R13B GABRG2 SH3GL2 GDAP1 SNCB IFI6 PPP3R1 AP3B2 SLC17A7 IL1B KIF5C
RUNDC3A LAMP5 ATP6V1G2 PCSK1 CTNNB1 CDK5R2 OSTF1 NOS1AP NEFM CCNL1 MOG SLC25A13 EBF2 GNG4 VGLL4 NEFH CDC25B NPTX1 GNL3L STT3A SCG3 HNRNPH1 WIF1 STRN3 PDYN
HP1BP3 SRSF6 THRAP3 ZNF286A MED18

Decreased expression (14):
UFM1, THAP11, TSPAN4, SLC35F2, PPP2R5E, PCCB, CD44, PPP2R3C, EXOSC8, NAA16, MAPKAPK3, ESD, ABCC5, MLH1

Gene list: CRCGN015_MCF10A.WT.HP_24H:B19
dibenz(a,h)anthracene 98.59 um perturbation at 24 h in MCF10A.WT.HP (Carcinogenome)
